Gene list: GSE184892 7 V 5 TREHALOSE HUMAN
Species: Homo sapiens
Database: Enrichr library RummaGEO DrugPerturbations 2025
Study: GSE184892
Set type: genes differentially expressed after treatment with a drug or compound
Resource: https://rummageo.com/

Up-regulated or higher (1455):
PLPPR2, IGFBP5, INPPL1, TFPI2, DCLK1, CDK5, GRAMD4, NAT8, ABTB2, CHST11, PEPD, DMWD, GJA1, POLR1A, H2BC11, PPP1R18, IGFBP4, TTLL12, GDE1, FLII, SLC52A1, RCBTB1, RNF14, PGF, ITPR1,
ZDHHC5, PPP6R1, ARHGEF40, SAMD4B, FRAS1, SLC3A2, SAMD11, CPEB2, DOK5, CYLD, FAM180A, ITM2B, COL13A1, CST3, DYNC1H1, PPM1F, CD82, CERS1, TMEM120A, CPXM2, ELFN2, SDF4, VSTM4, GDNF, IDS,
LYNX1-SLURP2, RGS14, PNLDC1, DDB2, CBX6, MRPS5, SFRP2, PIM3, SMAD6, GLMP, COX4I1, RRAGD, SLC33A2, XXYLT1, SLC9B2, SH2B1, CLEC16A, PLA2G12A, CAPN15, MIDEAS, TULP4, NOG, ARHGAP24, ZNF536, TFRC,
VAT1, RALGDS, RNF138, PERP, DUS1L, KCNC4, GALE, CELF2, FKBP1A, SMAD7, ADRM1, MARCKSL1, CACHD1, ARPC1B, PRRX2, LTBR, POMT2, ARVCF, DRAXIN, ABHD6, SMARCA4, SPRY1, GDF11, DOK6, HSPH1,
TBCD, PLEKHM2, STX6, VGF, GTF2IRD1, SRPX, VPS18, SIN3B, ENAH, GPNMB, CDH13, NECAP2, BLOC1S2, EXTL3, ITGA5, RPS27L, ASCC3, CAPN5, CYB5R3, FDXR, RNF213, RNF167, SLC16A2, PLK3, FOXF2,
SPRING1, THY1, ACTN1, PROS1, CHMP4B, PI4K2A, SERPINE2, TNNC1, SOX4, IRS2, NUDT14, SYTL5, AHNAK2, SORCS2, LURAP1L, ZFTA, DPP7, ID2, MVB12A, NPC2, SLC20A1, UBE2H, CCNL1, BTG2, PGM2L1,
SEMA6A, SH3PXD2B, IL4R, KANK1, ATP6V0E2, MAP1S, MRGPRF, KIF26B, SMIM3, ADAMTSL4, ZCCHC14, BLTP2, GMNN, SERINC5, EDEM1, CDIP1, HS1BP3, ARSA, GPRC5A, NDUFS6, TCF7L1, PLXNC1, DIP2B, FAM234A, FHL2,
PDPN, DSEL, TRIB1, MEGF9, SLC6A8, EBF4, GPR155, AMPD2, CD68, WWC3, CHCHD10, STX10, METTL23, SKI, ZBTB20, TIPE3, PMAIP1, FCSK, TAX1BP3, SLC16A6, FOSL1, CSRNP1, IDH3G, NR1D1, PTPMT1,
CD59, BACE2, ATP1B3, TRERF1, BCAR3, SLC25A6, SLC38A7, PPP1R12C, MAFG, ZMIZ1, DNASE2, ATF5, SPRY2, MXRA8, STPG1, STARD3, NTAN1, SPNS1, PTGDS, FAM171A2, APBA2, TNFRSF14, TTYH3, HM13, TP53INP1,
GZF1, DLG5, UQCRC1, TSPAN11, BAMBI, SULF2, HAGHL, MAP7D1, SLC6A15, BRIP1, NPTX1, TMEM132B, NRP2, ACKR3, KALRN, FKBP8, DSPP, C1QTNF1, KDM5C, IER5L, TRUB2, TPST2, FAM50A, PHLDA3, RAB31,
CYFIP2, FOXN3, MICOS10-NBL1, SULF1, PSKH1, H3-3B, ARL4C, NICN1, SLCO3A1, SAP18, RERE, ECM1, NFIL3, GNPTAB, SMG5, MFAP4, VEGFB, SALL1, LRFN4, COL18A1, SCARF2, ARSI, SFTPA2, ZNF385A, H1-2,
BAIAP2, ELMO2, CYP27A1, UNC5B, AKR1C2, EMILIN1, COL4A2, CDCP1, PLXNB1, PRKD2, PODN, FBLN2, MARCHF2, SBSN, PLCD3, CSNK1D, RAB24, NFKBIZ, SLC7A8, WIZ, GSE1, NOCT, POSTN, TRAK1, LATS2,
RGCC, BGN, WASHC2A, FN3K, MAFF, PLEKHM1, DUSP15, DDIT4, PHKA1, LMNB2, CRACDL, GRINA, INHBA, CBX4, NUMA1, IL11, CSNK1G2, ZNF219, LAMA4, MEF2A, EREG, CLCA2, EGFL7, TOB1, TCN2,
COL6A2, PRMT2IP, PLEKHO1, EFHD1, FMOD, SLC4A2, ITGAV, KIF7, SPOCK1, HIPK3, OSBPL1A, NEURL3, RETREG2, CLN3, PMEPA1, RTN4RL1, FBLN5, ANKRD50, MIDN, SIGMAR1, GNPDA1, NFKBIA, MCC, COL8A2, DIP2C,
C1R, SLC5A3, IGF2R, RUSC2, PRICKLE2, LYNX1, SH3GL1, PDZRN3, RELT, ZNF106, TMEM255B, QPRT, SH3PXD2A, SPHK1, ITGA3, EFR3A, HIGD2A, KIAA0930, ETF1, DAAM2, OSBPL10, WDR47, CHPT1, ANXA1, FBXL19,
TNFRSF10C, MMP11, ATRAID, C2CD3, SEPTIN5, METTL13, UAP1L1, RIN2, KDM6B, RGS3, TYSND1, SPIRE1, RAB9A, GUK1, PLXND1, TRIM22, SUPT5H, HPCAL1, PPP2R1A, LRP12, ZNF428, GLB1, SVIL, TMEM38B, METRN,
ZMAT3, GNB5, OLFM2, PCDHGA12, RASAL2, PLXNA1, CD109, PTPRM, CPT1A, WTIP, PSEN2, UCHL1, HLA-A, GIT1, PRSS35, GLIS1, B2M, CPEB1, UBAP2L, DECR2, B4GAT1, CRTAC1, MDGA1, IRF2BPL, SNAI2,
SLC25A20, CCDC85B, MMP12, DDR1, PCDHGC3, SLC6A17, ARRDC3, ATP6V0C, BCAR1, COL7A1, RNASEH2A, MEX3D, GREM2, NDUFB2, GET3, DBN1, H2BC21, NOP10, ZBTB4, PNMA1, ADCY8, DGKQ, TSPAN6, HSD17B14, NCK2,
RFNG, DAPK3, HS3ST2, ZFP36, WFS1, TMEM132A, MYO9B, SLC25A11, DUSP4, TEX264, FBXO44, E2F7, SMYD3, RAB7A, LRP3, HSPB8, AK1, PIDD1, MAP2K2, PABIR1, HSPE1, TANC2, MRPL37, ULK3, GPRC5C,
C11orf68, CGNL1, MAPK8IP1, ITPA, UBB, METTL9, CUX1, CTTN, ENG, GRIA3, MINK1, H1-0, CRYAB, SRRM2, DLX2, GRAMD2A, AKT1S1, RAB11FIP3, PLBD2, EFNB1, HRAS, OSR2, NR1H2, RRP12, PHLDB3,
ITGA10, PXMP2, INTS1, EMC10, PPP2R5B, CORIN, PDK3, SIRPA, ERLN, STX4, CERK, CCN2, NCOA3, ADAMTS2, SNX9, AP5Z1, PPP1R37, GAS2L1, ADGRB1, EPHA2, DDAH2, FRMD8, SHC2, DOCK3, EPS8L2,
ABCC10, MAGI1, CYP27C1, COL4A1, CDK2AP1, SLC1A3, BHLHE40, GRAMD1A, SOX9, NR0B1, PKIA, ADAMTS7, KIFC2, LRRC8A, SGSM3, EVI5L, PER2, ARAP1, C9orf152, ATP6V0B, STARD10, ZNF706, MMP16, TRPM4, CORO7-PAM16,
MRPL41, AKR1C3, MGAT4B, FYCO1, ANGPT2, SEMA5A, TESK1, NYNRIN, CADM1, PEX26, RGS2, EGR3, EXOC3L2, CLIP2, ZFHX3, SLC35E4, CTSF, ZC3H12A, KLF9, GBA1, PER1, RANGAP1, TSPAN10, AURKAIP1, MAF,
TGM2, SLC38A12, SLC2A6, MGRN1, TMEM127, HERC2, LAMA1, AGPAT4, SPG7, PLXNB2, PSD4, SOAT1, SHFL, TMEM259, ID1, HUWE1, PIEZO1, SCARB1, HCN2, ADCY9, RAD23A, CYSTM1, CD63, OAF, SPATA2L,
NUPR1, PCNX3, TOMM34, RDH10, NOTUM, SCUBE2, THBS3, RHBDD2, TRABD, EPAS1, TYRO3, UQCRH, HLA-C, HPS1, DRAM1, APBA1, PLOD3, ING1, ABCF1, SOCS3, ABHD2, DPP3, MED15, LRP5, PWWP3B,
TOLLIP, AEN, DDX41, GAS1, ID3, CSGALNACT2, LDLRAD4, PTGER4, PGAP6, PLCG1, WASL, CIZ1, ANGPTL4, CELSR1, CABLES1, HYAL2, TSC22D4, RRAD, FOXO1, APP, DUSP5, RND3, CNIH3, CXXC1, AP3D1,
MEGF6, GDF5, HECTD4, SLC12A4, SLC27A4, OSTM1, ATP13A1, DVL2, PENK, TAF3, DVL1, ACD, ACADVL, SMPD1, DACT3, GPR137B, CKB, PPP1R15A, NCS1, ITFG1, RSAD1, ZNF385D, SLC15A4, MKLN1, PNPLA6,
LONP1, INKA2, ITGB3, SLC39A1, UCN2, SMAD9, HSPB7, DPT, DGKA, SLC4A11, BRINP1, IER2, CRY2, ZDHHC8, REEP2, FGFR1, COL27A1, APCDD1L, SYNE1, CTSD, ANKRD9, SGK1, MYO1E, EPN2, YBX3,
HTRA3, KDM4B, BTBD19, APLP1, DNAI3, COMP, MYO18A, SNX8, GAA, ANKRD11, CHST2, SESN1, HEXA, TMOD2, JARID2, NHSL3, BCL2L1, ACSF3, VWCE, SPATA18, CDR2L, SCPEP1, GOLIM4, LIMK2, KLF10,
FAM43A, MAN2B1, PRSS23, PRKX, CERT1, ASIC4, TERF2IP, SERTAD2, TRAF4, TNFRSF10B, CRLF1, A4GALT, MYADM, TMEM131, SUSD5, THBD, UPP1, WDR6, SLC6A4, ADAMTS4, DNM1, RASEF, TEX2, XPC, MYO1D,
GADD45B, FOXRED2, MECP2, MDM2, CSF2, AGAP3, MCM3AP, WHRN, FAM162A, VPS26C, MAST4, GRAMD1B, ITPRIPL2, GPX1, PKN1, EPN1, PPT1, DGKI, SLC22A17, FRMD6, CBARP, RTL5, ULK1, FBXW5, EPB41L1,
MAPKAPK2, PELI3, ADAMTS5, PRRC2B, MLLT1, C14orf132, CCNI, ZNF358, ESRRA, COBLL1, ARHGAP22, UBC, DUSP12, CHPF, SLC38A1, GSN, TNFRSF10A, MAP3K10, GASK1B, LTBP3, KIFC3, HSPA1A, ITPRIP, SNX17, TP53I3,
SPRYD4, ANKRD44, FNIP2, CTSB, GPER1, FSTL3, KLF2, RHOD, KIF1C, GDF15, ARMC9, RNF19B, EFEMP2, PCDHGA2, OTUD1, TMEM250, HEXB, ATP10A, NEFM, SCRIB, DUSP3, LETM1, LAMB1, IRF2BP2, RIPOR3,
ATP6V1G1, SPRYD3, IP6K2, TGFBI, LOC102724023, FNBP1L, SPHK2, ARHGAP9, H2BC12, SCX, XYLT1, TMEM230, HLA-B, REXO1, SNTA1, TICAM1, KRT17, HSPA4L, PI4KB, ID4, OSBPL3, PTPRN, ATP6V1A, SLC35B2, KIF3C,
DCHS1, RNF6, DEDD2, AKAP13, TBX3, CTNS, MORN4, FAM43B, TSC22D3, PPP3CA, NCAPG, RHBDF2, SLC35F5, FBH1, SUMF1, ANGPTL2, CSTB, CTBP1, TIMP2, PAPPA, CYGB, SHISAL1, RASA4, PTK7, DHRS3,
MANF, GGA2, LRFN3, NINJ1, DVL3, CHFR, CCPG1, CCND3, FZD8, CRACD, MVP, RAPGEF1, TCTA, KCNH8, RAB29, SRPX2, GM2A, CAPN1, ARHGEF3, TNK2, SBF1, DPYSL3, SDC3, NAGLU, MAP1LC3B,
EHD3, COL14A1, FNDC4, CHMP6, EDNRA, CLN8, FARSA, UBXN6, SMIM29, CMBL, SOCS1, PARP10, ACKR4, CRTAP, TRAF7, SOD2, VAV3, PAQR5, LRP11, MFAP2, BLVRB, PHLDA1, SLC9A1, FRRS1, TMEM150A,
PPP1R14B, VAC14, SCN1B, CNNM2, MTCH1, HTRA2, TNFRSF21, FOXC2, DIRAS1, IFI6, TGFB1, DCUN1D3, KLF6, CLCN7, HRNR, DCTN1, PEA15, PITX1, MIB2, THAP11, MPC2, TLN1, H1-10, IGFBP7, EIF4G3,
CPXM1, FHOD1, LRRC3, TNS3, P3H3, LSR, NSMF, RIPOR1, WDR45, ZNF697, MAST2, MAFB, ANXA4, SBNO2, RRM2B, EGR1, OTUD7B, CILP2, ANTXR1, BACE1, LIMK1, PCDHGC5, ITM2C, CD276, LMF1,
SKIC2, AGRN, KLF4, PIK3R1, HGS, DPEP3, TSC22D1, C8orf33, PLEKHH3, SERTAD1, WWTR1, PRXL2A, PIK3R2, PPP1R15B, CARS2, MRC2, DUSP6, MLST8, LAMP1, HMGXB3, TBKBP1, FDX2, DLL1, KLF7, MMP3,
PFKFB3, BOP1, TM7SF3, HBEGF, COPRS, LYPLA2, ITGA2, UQCC2, SLC2A1, FNDC1, LYST, FBXO22, GPC4, MYOF, GATAD2A, PPME1, MYL9, PRDX2, FCGRT, UROS, DEAF1, METRNL, ARID1B, SSH1, PACS1,
ATP6V1E1, PXDN, SECTM1, TSPAN13, FBLN1, RASSF8, CNGA3, CSF1, PBXIP1, TPRG1L, RARRES2, TRIM47, PFKM, PRDX5, TRIAP1, ARFGEF2, POLRMT, COPS8, PIGQ, DOP1B, ABL2, PTGS2, SLC2A3, RAB21, TRAPPC12,
STOM, IL10RA, BMP2, LSM10, NENF, HSF1, PLAUR, MPV17, GNAS, DNAJB5, GPR153, LOC102724428, PPY, LRRC32, ITPR3, MMP15, AEBP1, CAPN10, CORO1B, NEDD9, MAN1B1, ZFYVE26, GLIS2, HTR7, CHPF2,
SLC38A5, CYP26B1, AP2A2, RUFY1, LRPAP1, STK25, EPHB1, BAG6, MPZL1, HCFC1R1, SNRPN, GNA11, ATP6V1C1, CNPY3, RNF44, THAP8, FBXL2, TOM1, NUCB1, POU2F2, ZSWIM8, TSC22D2, TRIM3, MRPL34, CAPZB,
MMP24OS, ENO2, VDR, ATP2A2, B4GALT5, TNFAIP1, YPEL3, IFFO2, SCO2, CHST14, ELL, CHMP1B, DPP9, RENBP, ABTB3, AKAP8L, CTSA, SHISA5, CREBBP, DKK3, USF2, TBC1D16, APOE, SH3KBP1, ITPKB,
ZBED1, CEP250, CAMTA2, SOD3, SESN2, PLXDC2, BCAP31, FASN, OLFML2B, TLE1, ST3GAL4, PHPT1, NPTN, STC1, PEBP1, ZFP36L1, PDGFRB, SPON1, PIP5K1C, WEE1, MTX1, ARHGAP27, AK3, DAB2IP, RAB43,
LZTS1, ASAH1, PACS2, GNPTG, PHETA1, FBXL7, ITGB5, MARK4, CREB5, CYB5D2, VPS37B, AP2A1, EGR2, B3GAT3, CDKN2B, ADAMTS1, ZBTB47, PARD6G, GPRC5B, MYO10, SCARB2, GAL3ST4, MCL1, MYBBP1A, FURIN,
ADPRHL1, SPECC1, SUPT6H, EMP1, CCN3, LIF, KANK2, PHLDB1, ATOH8, LPCAT2, ECH1, HIVEP1, TOM1L2, TGFBR2, CPQ, GAMT, NAPSA, SLC23A1, COL16A1, CES2, SLC17A5, SEZ6L2, IRGQ, ASTN2, ZBTB7B,
ISYNA1, CEBPB, NOMO1, SZRD1, MRPS24, INF2, SBDS, AKR1B1, SCAF1, PWWP2B, RABEP2, FLYWCH1, ANKH, IER3, LRP10, JMJD1C, BPGM, ATP6V0A1, MTCH2, CCDC86, KCNK13, PRRX1, MFAP3L, PLTP, IDUA,
B4GALT1, LZTS3, SLC12A7, SYT14, GLMN, EEIG1, DNM2, MEGF8, PTGFRN, FBXW4, PLCB3, CC2D1B, NCOR2, TBC1D2, PLIN2, STK11, BBC3, SLC41A1, DNAJB1, ACO2, HOOK2, TIMM8B, DUSP10, ALKBH5, TRIP6,
MAP4K4, COL23A1, DDX3Y, APOBEC3C, EPHX1, MFGE8, UBTD1, WFDC1, GRN, MLF2, RASD1, HMOX1, CHST3, GADD45G, SAMD14, LRRC15, TCF12, ATP6V1B2, NDN, FOXQ1, CCDC102B, RIPK4, ABCA2, KIAA1671, MTO1,
EGLN2, HMCN1, STK17A, PLA2G15, IRAK1, BCL6, TIGAR, GNS, ORAI2, PTPRK, TMEM158, VEGFA, PNPO, GADD45A, TENM3, CPE, PPARGC1A, S100A4, MCOLN1, TIPARP, TNFAIP3, ACTA2, DGLUCY, KAT2A, TPGS1,
CEP170B, MFSD12, NOTCH3, AKR1C1, PITPNM1, TMEM63B, KIRREL1, NTN1, CIC, LYSET, PINK1, MSI2, IER5, CXCL2, NPPC, RAP2B, CLCN4, CTSK, NPC1, PPP1R9B, KLF11, ABR, H2AC6, CLDN4, MLPH,
SNX3, CERCAM, ACAP3, SDC1, MRAS, TIMP1, PGM1, USP35, HS3ST3B1, SLC25A39, TMEM147, SHANK3, SERPINE1, SCN2A, CEP164, SNN, BDKRB1, TAPBP, PDLIM4, ATP6V0E1, CMTM3, SEMA7A, NFKBIE, ADAMTS13, MIMS2,
LAGE3, CNNM1, SLCO4A1, ELFN1, RAB3IL1, FTH1, UBR4, VOPP1, SUGCT, IRF1, IPO13, SHC3, BDH2, ABCC5, FOXO3, LZTS2, ZFPM1, ATN1, NPTXR, SERPINB2, PLD3, EIF4A2, FOSL2, STX3, JUND,
TMEM33, GPR68, MSANTD3, BRAT1, PLXNB3, CASP12, P4HA3, CNST, WDR81, FUBP3, KLC3, FKRP, SARM1, MFSD11, NAV2, GLIS3, LAMC1, ATP6AP1, ATP6V1F, RHOB, HSD3B7, HTRA1, ATP1A4, ISCU, NCDN,
CHID1, DDRGK1, VGLL4, SENP3, ANKRD10, HEPH, GLS2, PTPRU, SUSD6, NEFL, TBC1D9B, MANBA, C1S, MAN2A2, DYRK3, RAB5C, ZMIZ2, MROH1, ATP6V0D1, C1QTNF5, TUB, SEC14L2, TSKU, TMEM184B, TMEM119,
ARPC4-TTLL3, RBM4, POLR2A, TAC4, FBXL14, IQCE, ARL4D, ST8SIA1, RIN3, BIRC2, ACTN4, DPP4, BAX, SGCD, COX7A1, PIP4P1, ALAS1, KCNMA1, PLEKHB2, KLHL15, TRIM8, IRAK2, NEK6, IGF1R, CDIPT,
MRPS6, NREP, CRISPLD2, LRSAM1, AMDHD2

Down-regulated or lower (1195):
AARS1, AASS, ABHD17C, ABI3BP, ABLIM1, ACE, ACSL3, ACSS1, ACTL6A, ACTR2, ADAM9, ADAMTS6, ADAMTSL1, ADCY7, ADGRG6, ADIRF, ADM2, ADORA2B, ADRA1D, AFAP1, AGFG1, AIMP1, AK5, ALCAM, ALDH18A1,
ALDH1L2, ALDH9A1, ANAPC4, ANGPT1, ANKMY2, ANKRD13A, ANLN, ANOS1, ANP32A, ANP32B, ANP32E, ANXA11, ANXA2, ANXA5, AP1G1, AP1S2, AP3B1, AP3M1, APAF1, APCDD1, APOBEC3B, APOL6, ARB2A, ARCN1, ARF4,
ARHGAP11A, ARHGAP19, ARHGAP29, ARHGDIB, ARHGEF2, ARL2BP, ARL3, ARL6IP1, ARMCX2, ARNT2, ARPC1A, ARPC3, ARTN, ASAP2, ASB1, ASF1B, ASNS, ASPH, ASPM, ASS1, ATAD2, ATF4, ATP11B, ATP13A3, ATP5MC2,
ATP8B1, ATXN10, ATXN3, AURKA, AURKB, AXL, AZIN1, BAG4, BANF1, BARD1, BCAT1, BET1L, BIRC5, BLM, BMAL2, BNIP2, BORA, BRCA1, BRCA2, BRIP1, BRIX1, BTN3A1, BTN3A2, BTN3A3, BUB1,
BUB1B, BZW1, BZW2, C1orf21, C4orf46, C6orf62, CACYBP, CALD1, CALM1, CALM2, CALM3, CANX, CAPZA1, CARD10, CARHSP1, CASC3, CASP3, CASP4, CAV1, CAVIN1, CBX1, CBX3, CBX5, CCBE1, CCDC117,
CCDC25, CCDC28A, CCDC6, CCDC80, CCDC82, CCDC85C, CCN5, CCNA2, CCNB1, CCNB2, CCNC, CCNF, CCNG1, CCNI, CCSAP, CCT4, CCT6A, CDC16, CDC20, CDC23, CDC25C, CDC42EP3, CDC45, CDC5L, CDC6,
CDCA2, CDCA3, CDCA5, CDCA7, CDCA7L, CDCA8, CDH2, CDK1, CDK15, CDK5RAP3, CDK7, CDKN1B, CDKN2C, CDKN3, CDT1, CDV3, CEBPG, CEMIP, CENPA, CENPE, CENPF, CENPI, CENPK, CENPL, CENPN,
CENPO, CENPU, CENPW, CEP128, CEP15, CEP20, CEP44, CEP55, CEP57, CEP70, CEP78, CFH, CFL2, CHAF1A, CHAF1B, CHML, CHRAC1, CHRM2, CHTOP, CIP2A, CIRSR, CKAP2, CKAP2L, CKAP4, CKLF,
CKS1B, CKS2, CLDN11, CLIC1, CLIC4, CLSPN, CNBP, CNKSR3, CNN2, CNRIP1, CNTRL, COG3, COG6, COL11A1, COL8A1, COLEC12, COPA, COPB1, COPB2, COPG2, COPS2, COPS4, COPZ1, COQ2, CORO1C,
CORO2B, COTL1, CPA4, CPAP, CPED1, CRIM1, CRYBG1, CSE1L, CSNK2A2, CSRP1, CTDSP2, CTNNAL1, CTR9, CTSC, CTSL, CUL3, CUL5, CYB561, CYB5B, CZIB, DARS1, DBF4, DBI, DBT, DCAF7,
DCP2, DDAH1, DDIAS, DDX19B, DDX39B, DDX50, DDX6, DEK, DENND4A, DENR, DEPDC1, DEPDC1B, DHCR24, DHDDS, DHFR, DHX9, DIAPH3, DIS3, DLGAP5, DNAJC15, DNAJC22, DNAJC5, DNAJC7, DNAJC9, DNMBP,
DOCK10, DPF3, DSN1, DTL, DTX3L, DUT, DYNC1I2, E2F2, EBNA1BP2, ECI2, ECT2, EEF1A1, EEF1B2, EFTUD2, EHD4, EID1, EIF1, EIF1AX, EIF2A, EIF2AK1, EIF2S2, EIF2S3, EIF3E, EIF3H, EIF3L,
EIF3M, EIF4A1, EIF4EBP1, EIF4G2, EIF5, ELOF1, ELOVL5, ELOVL6, EME1, EMILIN2, EML4, EMP2, ENPP1, ENPP2, ENY2, EPB41L2, EPRS1, ERAP1, ERBIN, ERC2, ERCC6L, ERI1, ERLIN1, ESCO2, ESD,
ETV5, EWSR1, EXOC6, EXOSC9, EXT1, EXTL2, EZH2, F2RL2, FADS2, FAIM, FAM111A, FAM13B, FAM167A, FAM76B, FANCA, FANCB, FANCD2, FANCI, FARSB, FBL, FBN2, FBXO5, FDFT1, FEN1, FGF23,
FIRRM, FKBP11, FKBP5, FLNB, FLOT1, FLOT2, FMN2, FOXM1, FST, FSTL1, FUBP1, FUS, FXR1, FZD7, G2E3, G3BP1, GAPDH, GARS1, GART, GCLM, GCNT1, GCNT4, GDI2, GFRA1, GINS1,
GINS2, GINS3, GINS4, GJD3, GLCE, GLG1, GLT8D1, GNAI3, GNB3, GNG12, GNPNAT1, GOLPH3, GOLPH3L, GOLT1A, GOLT1B, GPAM, GPR176, GPX8, GRID1, GRK5, GSR, GTF3C4, GTSE1, H2AX, H2AZ1,
H2AZ2, HACD3, HADH, HAT1, HDGF, HEG1, HELLS, HERC4, HJURP, HMGA1, HMGB1, HMGB2, HMGB3, HMGN1, HMGN2, HMMR, HNRNPA1, HNRNPA2B1, HNRNPA3, HNRNPC, HNRNPD, HNRNPDL, HNRNPF, HNRNPH1, HNRNPK,
HNRNPM, HNRNPU, HNRNPUL1, HNRNPUL2, HOXA11, HOXA13, HOXA9, HSD17B11, HSP90AB1, HSP90B1, HSPA5, HSPD1, HYLS1, HYOU1, IDE, IDH1, IER3IP1, IFITM1, IFITM2, IFT25, IGF2BP2, IGF2BP3, IGFBP6, IL6ST, ILF2,
IMPACT, INCENP, INHBE, INPP4B, IPO5, IQGAP3, IRAK4, ITGA6, ITGA7, ITGB1, ITGB3BP, ITGBL1, ITPRID2, JPT1, JPT2, JRK, KANSL3, KCNE4, KCNJ2, KCNN4, KCTD21, KCTD9, KDELR1, KDELR2, KDELR3,
KHDRBS1, KIAA1143, KIF11, KIF14, KIF15, KIF18A, KIF18B, KIF1B, KIF20A, KIF20B, KIF22, KIF23, KIF2A, KIF2C, KIF4A, KIFC1, KITLG, KMT5A, KNL1, KNSTRN, KPNA2, KPNA3, KPNA4, KPNB1, KREMEN1,
KRT18, KRT19, KRT40, KRTAP1-5, KYAT3, L1CAM, LAPTM4A, LASP1, LAYN, LBR, LGALS8, LHX9, LIFR, LIMA1, LIN54, LIN7A, LIN9, LMAN1, LMNB1, LMNB2, LMO7, LOC102724560, LOX, LOXL2, LPAR1,
LPIN1, LRATD1, LRIF1, LRRC42, LRRC49, LRRFIP2, LSM3, LTBP1, LTBP4, LXN, LY6K, LZTFL1, MACO1, MAD2L1, MAD2L2, MAGED1, MAGED2, MAGOHB, MAGT1, MAK16, MAMLD1, MAP1B, MAP4, MAP7D3, MARCKS,
MAT2B, MATN2, MB21D2, MBNL1, MCM10, MCM3, MCM4, MCM5, MCM6, MCM7, MCTS1, MCU, MCUB, MED8, MEIS2, MEIS3, MELK, MFSD6, MIA3, MIER1, MINDY2, MIS18A, MKI67, MKNK2, MMS19,
MON1B, MORF4L1, MORF4L2, MOXD1, MPHOSPH10, MPHOSPH9, MRPL15, MRPL3, MRPS31, MSH2, MSH6, MSN, MT1E, MTHFD2, MTHFR, MTREX, MXD3, MYBL1, MYBL2, MYL12B, MYO1E, MYPN, MZT1, NAA15, NACA,
NAP1L1, NASP, NBPF3, NCAPD2, NCAPD3, NCAPG, NCAPG2, NCAPH, NCBP2, NDC1, NDC80, NDE1, NDNF, NECTIN3, NEGR1, NEIL3, NEK2, NEK7, NEMP1, NES, NEURL1B, NIBAN1, NIN, NLGN1, NLN,
NMD3, NMT2, NNMT, NOL11, NOP58, NOP9, NPM1, NQO1, NRAS, NRG1, NRM, NRP1, NSA2, NSD2, NT5E, NTN4, NUCB2, NUCKS1, NUDCD1, NUDT21, NUF2, NUMBL, NUP107, NUP153, NUP160,
NUP54, NUSAP1, OAS3, OBI1, ODF2, OGA, OLA1, ORC6, OSTC, OXCT1, OXTR, PABIR2, PABPC1, PABPC4, PAICS, PAN3, PAPSS2, PAQR8, PARP1, PARP12, PARP16, PARPBP, PATZ1, PBK, PCBP2,
PCDH18, PCF11, PCK2, PCLAF, PCSK9, PDCD4, PDE5A, PDGFRA, PDGFRL, PDIA3, PDIA4, PDIA5, PDIA6, PDLIM1, PDLIM5, PDP2, PEAR1, PEG10, PET100, PFN2, PGAP1, PGM3, PGRMC2, PHF19, PHGDH,
PHLPP1, PI15, PIEZO2, PIGK, PIMREG, PITPNB, PLCB1, PLEKHA2, PLEKHA4, PLEKHG4, PLEKHO2, PLK1, PLK4, PLP2, PMM2, POLA1, POLD3, POLE, POLE3, POLK, POLR1A, POLR2B, POLR2D, POLR3B, POLR3G,
POPDC3, POT1, PPA1, PPARA, PPIA, PPID, PPIH, PPL, PPM1B, PPM1K, PPP1CC, PPP1R3D, PPP2R3A, PPP4R1, PPWD1, PRC1, PRDX1, PRDX5, PRELP, PRIM1, PRIM2, PRKACB, PRKAR2B, PRKCA, PRNP,
PRP4K, PRPF4, PRPF40A, PRPS2, PRR11, PRR16, PRRC1, PRRG3, PRSS12, PSAT1, PSG5, PSIP1, PSMA4, PSMA5, PSMC3, PSMC3IP, PSMD1, PSMD7, PSME1, PSME2, PSRC1, PTBP1, PTCH1, PTGER2, PTGES3,
PTGR1, PTMA, PTMS, PTN, PTP4A2, PTPN18, PTPRJ, PTTG1, PTTG1IP, PTX3, PUS7L, PYCR1, PYDC1, QNG1, QSER1, QSOX1, RAB11FIP1, RAB33B, RAB34, RAB39B, RAB3B, RAB7B, RABL3, RAC2, RACGAP1,
RACK1, RAD21, RAD51AP1, RAD54L, RAI1, RALGPS2, RAN, RAPGEF6, RARS1, RARS2, RASSF1, RBBP7, RBFOX2, RBIS, RBL1, RBM25, RBM3, RBM43, RBMS3, RBMX, RCAN3, RCC1, RCN1, RDX, RECQL4,
REEP4, REST, REXO5, RFC4, RFC5, RGS10, RHBDD1, RHOA, RHOBTB3, RHOC, RIPK1, RIPOR2, RNASE1, RNASEH2A, RNF168, RNF38, ROCK2, RPL10A, RPL11, RPL12, RPL14, RPL15, RPL17-C18orf32, RPL21, RPL22L1,
RPL23, RPL23A, RPL26, RPL29, RPL3, RPL30, RPL32, RPL36A, RPL37, RPL38, RPL39, RPL4, RPL5, RPL6, RPL7A, RPLP0, RPN1, RPN2, RPRD2, RPS12, RPS13, RPS14, RPS15A, RPS18, RPS2,
RPS20, RPS21, RPS23, RPS24, RPS25, RPS26, RPS27A, RPS3, RPS3A, RPS4X, RPS4Y1, RPS6, RPS6KA2, RPS7, RPS8, RPSA, RPSA2, RRAD, RRM1, RRM2, RSL24D1, RTL10, RTN3, RUNX1T1, S100A10,
S100A6, SACK1D, SACS, SAE1, SAMD5, SAR1A, SAR1B, SARS1, SASS6, SAV1, SCARA3, SCCPDH, SCD, SCGB1D1, SCN8A, SCUBE3, SEC13, SEC22B, SEC24A, SEC24D, SEC63, SEH1L, SEL1L3, SEMA3A, SEMA3B,
SEMA3D, SEPTIN10, SEPTIN9, SERBP1, SERP1, SERPINB6, SERPINB7, SERPINB8, SERPINH1, SET, SF3A3, SFPQ, SFRP1, SGMS2, SGO1, SGO2, SH2D4A, SH3BGRL3, SH3BP5L, SH3GLB1, SHCBP1, SHMT2, SHROOM2, SHROOM3, SHTN1,
SIKE1, SIN3A, SIX1, SIX4, SKA1, SKA2, SKA3, SLC1A4, SLC1A5, SLC25A15, SLC25A3, SLC38A1, SLC38A2, SLC7A1, SLC7A11, SLC7A14, SLC8A1, SLF2, SLFN11, SLFN5, SLIT2, SMAD3, SMAD4, SMAP2, SMARCE1,
SMC4, SMIM15, SMNDC1, SMURF2, SND1, SNRNP48, SNRPA, SNRPE, SNX6, SOAT2, SORBS3, SOS1, SPAG5, SPARC, SPC24, SPC25, SPCS3, SPHKAP, SPIN4, SPTLC2, SQLE, SREBF1, SRP72, SRP9, SRSF1,
SRSF10, SRSF2, SRSF3, SRSF6, SSR2, SSR3, SSRP1, SSTR1, STARD7, STC2, STIL, STK4, STMN1, STXBP5, SUMO1, SUN2, SUPT16H, SUPT3H, SURF4, SUV39H1, SWAP70, SYNCRIP, SYNE3, SYNGAP1, TACC3,
TACR1, TADA2A, TAF1B, TAF1D, TAF9B, TALDO1, TANK, TAOK3, TAPT1, TARDBP, TARS1, TASOR, TBL2, TBX18, TCEA1, TCF19, TDP2, TEAD1, TENM2, TENT4B, TENT5A, TENT5C, TFAM, TFDP1, THAP10,
THAP12, THG1L, THOC1, THUMPD1, TIAL1, TJP1, TK1, TKT, TM9SF2, TMA16, TMBIM6, TMED2, TMED7-TICAM2, TMEM131L, TMEM154, TMEM167B, TMEM200A, TMEM263, TMEM43, TMPO, TMSB10, TMTC1, TNFRSF11B, TNFRSF19, TNIK,
TNPO1, TNS2, TOMM70, TOP1, TOP2A, TOX, TP53, TPGS2, TPM3, TPT1, TPX2, TRA2A, TRA2B, TRAM1, TRAM2, TRAPPC2, TRIB3, TRIM14, TRIM56, TRIM59, TROAP, TRPA1, TSEN15, TSHZ1, TSLIG3A,
TSLIG3B, TSPYL4, TSR1, TTK, TTLL7, TUBA1A, TUBA1B, TUBA1C, TUBB, TUBB3, TUBB4B, TUBB6, TULP3, TXN2, TXNDC5, TXNRD1, TYMS, U2AF1, U2SURP, UAP1, UBE2C, UBE2J1, UBE2S, UBE2V1, UBE4B,
UBL4A, UBL4B, UBR7, UBXN2B, UCMA, UCP2, UFL1, UGCG, UGDH, UGP2, UHRF1, UNC119B, UPF2, USO1, USP1, USP14, USP21, UXT, VAT1L, VCL, VDAC2, VEZT, VGLL3, VIM, VIRMA,
VRK1, VSIR, WARS1, WASF2, WDHD1, WDR36, WDR37, WDR48, WDR62, WDR76, WNK4, WNT16, WNT5B, XBP1, XPO1, XPOT, XRCC5, XRCC6, YIPF5, YWHAB, YWHAQ, YWHAZ, ZBTB18, ZBTB33, ZBTB41,
ZC3H15, ZC3HAV1, ZCCHC17, ZMYM1, ZNF140, ZNF148, ZNF207, ZNF22, ZNF268, ZNF3, ZNF354C, ZNF367, ZNF395, ZNF557, ZNF616, ZNF621, ZNF658, ZNF740, ZWILCH, ZWINT
